Organism: Mus musculus
Source: KnockTF
Method: differential expression after knockdown or knockout of a transcription factor or cofactor; direction is not given

Most changed genes, in the source's order (500):
Nedd4, Il4, Esm1, Epas1, Nrn1, Lhfp, Scg5, H2-Q2, Hdc, Mpzl2, Plekhd1, Il10, Gzmk, Tjp1, Pparg, Fgl2, Lcn2, Hey1, Ltf, S100a8, Ngp, S100a9, Lgmn, Cxcl3, Coro2a,
Iigp1c, Itgae, Tubb2b, Coch, Klrg1, Cxcl10, Cpm, Camp, Ltb4r1, Npas4, Apol11b, Pdlim4, Acaa1b, Hemgn, Il1r2, Ier3, Nckap1, Il1rl1, Myo6, Mpo, Cd177, Prdm1, Pde3b, Rnf128, Ly6e,
Ctsw, Cela1, Dkk3, Slfn4, C3, Tg, Pik3ap1, Ccr3, Ccr4, Vdr, Pdzk1ip1, Cd96, Ptgir, Penk, Agpat4, Ly6a, Areg, Gm5544, Lclat1, Gna14, Fabp4, Gzma, Lyz2, Nkg7, Olfm4,
Mns1, Pls3, Pla2g7, Trim30d, Ccdc160, Medag, Ift80, Neb, Stil, Ermn, Klk1b27, Ifitm6, Cyp11a1, Klk1b11, Arhgap5, Adh6a, Egln3, Myo1d, Cd72, Slc4a1, Cd55, Cebpa, Slc15a3, Glt28d2, Prr5l,
Myadm, Hp, Reck, Snx9, Gpld1, Ifi44, Ctsh, Ifi44l, Ldhd, Pkdcc, Fabp5, Mir1931, Plac8, Tnfaip8l2, Cenpv, 1700061F12Rik, Arhgap20, Ccl5, Cc2d2a, Cyp26b1, Trim10, 4930486L24Rik, Dhrs3, Ube2c, Ccr5,
Nfil3, Ccl1, Aurkb, Cyth4, Abtb3, Tex35, Selp, Itga7, Ripk4, Id3, Matn2, Psd2, Lypd6b, H2-D1, Cd24a, Cdc6, Apobec3, Ca2, Trim12a, Aqp1, Ifngr1, Ccs, Gimap5, Trib3, H2-Ob,
Prtn3, Tgm2, P2ry14, Atp6v0e2, Tph1, Tbc1d19, Dsp, AI504432, F2rl1, Lyz1, Tbx21, Fpr2, Iigp1, Armcx1, S100a4, Dnase1l3, Actg2, Rrm2, Fabp12, Stat4, Tmem98, Alas2, Anxa3, Prc1, Slc7a10,
Casp1, Gsta4, Depdc1a, Tox2, Alox5ap, Abcb1a, Ccna2, Gm15708, Tmcc2, Thada, Casp4, Wdfy2, Melk, Pglyrp1, Sipa1l2, Hdac9, Mex3b, Ccnb2, Gpr160, Slc26a10, Cass4, Ly96, Bhlhe40, Axl, Ramp1,
Alox15, Dtx4, Rap1gap2, Yes1, Lmo2, Cd38, Cripto, Trem3, Evi5, Slc35d3, Ecm1, Pbk, Mki67, Depdc1b, St6galnac1, Pou2af1, Ar, Runx3, Birc5, AI506816, Cdk1, Nid2, Ifitm3, Tha1, Lad1,
Ermap, Lonrf1, Maff, Ppfibp2, Lgals3, Socs2, Cdkn2c, Klk1b16, Pygl, Map4k5, Lrg1, Xaf1, Gpt2, Kif20a, Fggy, Zdhhc15, Ms4a4d, Mob3a, H2-Eb1, Cnrip1, Ifitm2, Six5, Mmp8, Bivm, Kif4,
Akap19, Mmp9, Bex1, Il17rb, Bmp2, Gem, Rhag, Rhd, Cap1, D430019H16Rik, Nr3c2, Tnfrsf9, Myh3, Ca1, Kcnk5, Sv2c, Hap1, Gja1, Serpina3g, Apol8, Cd160, Cdca8, Hbb-b2, Rad51, Rec8,
Dagla, Slc22a2, Ccr8, Kel, Smco4, Rhox4b, Armcx4, Fcgr3, Lag3, Mlf1, Fah, Endod1, Cxcl2, Cdkn2b, Gpd2, Cldn13, Trib2, Igsf23, Tmem176b, Abhd1, Ncaph, Shcbp1, Nuf2, Grn, Pik3ip1,
Tnfsf8, Cers6, Cenpi, Tmod4, Dmwd, Tubb2a, Cd83, Casp3, AI467606, Blvrb, Snca, Cdkn1a, Bik, Cradd, Plbd1, Entrep3, St3gal6, Racgap1, Trib1, Usp18, Gpsm2, Apoe, Gadd45g, Ccr6, Tmigd1,
Cd7, Ampd1, Lrrc34, Vps52, Mgat4b, Susd2, Clic4, Dhx40, Kntc1, Tk1, Prdm5, Khdc1a, Bambi-ps1, B4galnt1, Cttn, Pdcd1, Zwilch, Cep290, Cldn12, Golm1, Tceal8, Emilin2, Pink1, Scd2, Kif11,
Stra6, Tspan14, Tcf7l2, Rhoc, Gadd45a, Cebpb, Epn2, Snap23, Syk, Smc4, Ppic, Klrb1f, Zfp946, Kcnf1, Tmem176a, Spon1, Csf2, Bmyc, Mboat1, Cbx7, Cdca5, Mcoln3, Dstn, Dstyk, Lpar3,
H2-Q5, Gpr18, Gpr65, Kif22, Irf8, Lyl1, Acsbg1, Rbpj, Abhd14b, Ebi3, Ifitm1, Paqr3, Nfe2, Prdx6, Plscr1, 2310001H17Rik, Dapl1, Dok2, Sdr39u1, Elovl6, Chd7, Mt2, Ube2q2l, Xdh, Sh3rf2,
Lamc1, Esco2, Ephx1, Acap1, Gna15, Map3k5, Klrd1, Tnfsf14, Col6a4, Ncapg, Tktl1, Sesn1, Cst7, Plekho1, Tnnt2, Plxnd1, Tnfaip2, Fcrl2, Lgals3bp, Smox, Hsd3b7, Rab3ip, Maged1, Dusp4, Prrg1,
Sdc4, Rad51ap1, Dusp10, Lpin1, Adk, Tmem63a, Cdkn3, Plk1, Mtmr10, Sema4f, Hmgn5, Il12rb1, Cenph, Ncmap, Ckap2, Srsf12, Slc39a4, Spta1, Carhsp1, Nudt4, Rnase4, Hopx, E2f8, Ddx43, Tnfrsf14,
Lrpap1, Mgst1, Eno3, Hck, Brip1, Sgk1, Nsg2, Immp2l, Zfp821, Dusp5, St8sia6, Anxa1, Arl5a, Adamts6, Iqgap2, Armc7, Med7, Cd9, Sap30, Spaca1, Gng12, Uhrf1, Ccr2, Smim48, Slc9b2,
Cenpe, Dscc1, Il18r1, Ctnna1, Atf3, Bank1, Lmnb1, Chdh, Cxcr6, Spry1, Tspan3, Ptpn22, Fam221a, Rbbp9, Zan, Rad54l, Kif3a, Vmn2r84, Camkk1, Agap2, Cxcr5, Itgb3, Nabp1, Vcam1, Susd3

Perturbed factor: Cbfb (DataSet_11_017)
